Organism: Homo sapiens
Source: Enrichr library LINCS L1000 Chem Pert Consensus Sigs
Set type: genes differentially expressed after treatment with a drug or compound
Resource: https://maayanlab.cloud/sigcom-lincs/#/Download

Up-regulated or higher (246):
ERG, ITGB3, TNFAIP3, HAT1, CD52, TGFA, DLST, GLDC, GGPS1, TDRD7, CPE, RDH11, CST3, PRKCB, GNAL, MFAP3L, ANP32E, CORO1C, NRGN, MSMO1, PLA2G2A, MAFB, SPP1, IMPA1, AZIN1,
SLC1A1, TMEM123, TYRP1, CEACAM6, KRT13, RCAN1, STAP2, GTPBP8, EIF5A, PAK1, APOBEC3B, FABP7, LY6D, PCP4, CD9, CD200, CADM1, CCL21, LPXN, SLC35A3, CLEC11A, EIF5, TREM1, LEFTY1, SERPINA3,
MYB, FGFR4, GLIPR1, HMGCS1, GADD45G, AKAP12, MS4A6A, ADD3, HP, E2F2, ERG28, DHRS3, FABP1, ALDH1A3, FYB1, LSM5, FGFBP1, RAD23B, SORL1, ATP1B3, HSP90AA1, DRC9, TSPAN5, ICOS, COG7,
ETNPPL, GSTA4, IGFBP5, AGTPBP1, EYA2, UBE2S, CFLAR, AP1S2, RBP1, AKAP7, LEF1, CMPK1, ID3, EAPP, SPARC, SYBU, SERINC5, THBD, WSB2, KLF2, CLDN8, S100P, GOLT1B, NPY, PNMA1,
METTL9, GNAQ, SELL, EIF2S3, LMO4, IQGAP2, CREB3L2, FAR2, ACTA2, RASA4, MAB21L2, MEX3C, GPM6B, UCHL1, RPL26L1, PERP, TPPP3, MGP, MLF1, ARPC1B, GMDS, ASCL1, COMMD8, PLTP, ERO1A,
BAG2, FAM162A, SCAMP1, CYCS, SPRR3, SLC31A1, GLUL, VCAN, CSRP2, SNCA, OSTF1, CRIPT, RNF128, PEG3, CTSB, PPP1R13B, SNAP25, PRRG4, YWHAZ, PTBP3, APOC2, SLC5A6, NR3C1, MYLK, SPTSSA,
CPPED1, TPM4, MAN1A1, R3HDM4, CSTA, RNF11, ABCB1, PSMG1, HIGD1A, HSPB1, CD3D, ARPC5, PPP2R3C, IFT20, FGF13, BCL11B, SATB2, FERMT1, PGAM1, ABCC5, SORD, MMP12, S100A10, ARHGEF3, FUCA1,
GPR183, IL6ST, LRRFIP1, RARRES1, CRIP1, CEP55, SPAG4, GGH, IL6R, ST3GAL6, CRYL1, CRIP2, ZNF430, LAMP3, CNN1, SORBS2, GNPTAB, CTSH, FZD6, NEBL, PCTP, ID4, GATA2, MAL, PIPOX,
CES1, PITPNC1, SCG2, F2R, SKAP2, FAS, SFRP1, CAPN2, CXCL8, CYP4F2, RPS26, APOA2, AK1, KIF20A, TMPRSS11E, RAB25, CD2, CD93, PROM1, TARP, DLD, TAGLN3, CDC20, CEACAM5, STEAP1,
SINHCAF, SPOCK1, GALNT3, TAB2, PPP2R5C, TARBP1, AMACR, CD69, SLC15A2, PI3, LILRA2, ALCAM, RUBCNL, SEC23A, TBPL1, FAM171A1, APOA1, CDS1, SAT1, KLK10, FRMD4B

Down-regulated or lower (247):
FBLN1, DENND1B, GABRE, MS4A1, MUC13, ATP2A1, SUPV3L1, TIMM22, TNNT1, LDOC1, SOWAHC, DMPK, EXT1, CKM, PIK3CA, HPGD, PDGFC, MET, ADARB1, PPP1R3C, TCF7L1, SDHA, IFI35, COL4A5, KPNA6,
CTSD, PFKL, PXDN, SCGB2A1, RTN2, CILP, DNAJC12, IGF2BP3, CAMSAP2, FKBP4, PLA2G4A, MECOM, TNNI1, PFKFB3, TTN, NUP85, ARNT2, IER5, DDX21, MTHFD1, NVL, CHAC1, PDZD2, CBS, AMIGO2,
RNASE1, PLAAT3, MTCL1, DUSP2, MYH10, TM4SF4, PXN, TFAP2C, HSD17B2, PDGFD, ESR1, IFI44L, HOXD1, SLC4A2, UROD, MTRR, INHBB, AKR7A3, ADCY1, MAN2A1, SEMA4C, SLC29A1, CHRNA1, CFB, PIEZO2,
SHC1, DNAJA3, ITPR3, IDO1, OXTR, DDAH1, NES, LGALS4, CDC42BPA, DOCK1, TFAP2A, ANXA4, EHD2, ARHGEF7, DOCK9, AQP3, SYNGR2, CDR2L, AGTR1, CXCL11, MYBPC2, IFITM2, OBSL1, SALL2, CLIP2,
IER2, B4GALT5, L1CAM, CXCL14, MACF1, COLEC12, EXOC7, LPCAT1, IFIT1, RGS16, SLAMF7, CD40, C2CD5, EEF1A2, GPRC5B, WT1, GSE1, EIF1AY, RFTN1, HIP1R, SLC20A1, AGRN, SOCS1, KCTD2, NNMT,
BCAT2, PIP, KLHL41, SPINK1, ANXA10, TNNI2, WDR13, FGFR2, SLC7A8, BTBD3, RBFOX2, RHOF, AKR7A2, LIMCH1, GPER1, IFITM1, TPD52, SPRY4, CHN1, TRIB3, MYL1, ORC1, FZD2, TENT4A, CSTF2T,
NIT1, CASP10, CTNND1, OXA1L, SLCO4A1, SLC4A7, HABP2, PTPRC, PON3, CA12, HTR3A, TNNC2, FBN2, PRAME, SEMA6A, PLXNB2, NAV3, SLC30A1, LY6E, SIK1, ABCC3, GJA1, DDR2, RAB21, MOSPD1,
PFKM, TPM2, PLEKHA5, MYOF, NXN, CDKN2A, SLC1A5, MYBPC1, IPO13, SPRY1, SAMD4A, ARMCX3, PARP12, DEGS1, FTH1, GUSB, RBCK1, SCGB1D2, SULT1C2, STAP1, SCUBE2, C1QA, TRIO, DUSP5, TGFB1,
MLPH, INPP4A, SLC6A3, TMPRSS3, CPB1, MEST, CXCL10, SFN, PNPLA2, SPRY2, CCL8, JUP, FGFR1, TMC6, DCLK1, BST2, FLNC, LOXL2, FAM50A, IRS1, MMP1, ACADVL, MB, COL16A1, VNN1,
SPRED2, CHST1, ASS1, FUT1, JCHAIN, CTSK, LGALS3BP, PEG10, STC2, ZNF395, SCGB2A2, KRT8, MGLL, LAMA5, AKR1C3, HSPA4, FCGBP, MMP2, OSBPL10, OSBPL3, MAGEA3, KCTD14

Set: Dorzolamide
